Gene list: Staphylococcus aureus_mouse_lung_GDS4582_microbe:116
Species: Mus musculus
Database: Enrichr library Microbe Perturbations from GEO
Study: GDS4582
Set type: genes differentially expressed after infection
Resource: http://www.ncbi.nlm.nih.gov/geo/

Up-regulated or higher (404):
Mbd1, Ptpn2, Trib1, Mxd1, Ccl7, Slc5a1, Ccl20, Slc2a3, Clec4n, Tasl, Sbno2, Tiparp, Clec4d, Mmp9, D18ERTD232E, Wfdc17, Rgs4, Olfm4, 9630009C16, Ccn1, Hpx, Tasl2, Adam8, Serpinb2, Rtn4rl2,
Pram1, Mt2, Malt1, Adamts4, Tmem213, Il18rap, Apold1, Rdh12, Cxcl2, Ptx3, Urah, Ikzf4, Pilra, Fpr2, Hs6st1, D4Ertd179e, Gm11827, Plek, Ikbke, Asb4, Tnfaip2, Fyb1, Samsn1, Cd40, Tnfsf9,
9330112F22Rik, Mrgpra2a, Tfpi2, Noxo1, Il33, Bcl6b, C5ar1, IL1F9, Slc39a14, Siglece, Dusp16, D730005E14Rik, Rnf125, 5830407E08Rik, Cish, BC100530, Gbp2, Mir142, AU021128, Ptger4, Top1, Hk2, Mmp13, H2-Q10, Serpina3n,
Mob3c, Birc2, Lmnb1, Rnf149, Cd14, Dusp2, Gdf15, Vnn3, 5230400M03Rik, Ifi204, Ly6i, Ppp1r3d, Irf1, Ehf, Serpina3c, Ripk2, Rnf19b, Bdkrb1, Osm, Gbp6, Orm1, Gch1, Gm13889, Il20rb, Mefv,
Il4i1b, Sting1, Lilrb4a, Tnfaip6, Socs3, Arg2, 2900057C01Rik, Cp, Adgrg3, Dll1, Cd177, Tmem252, Acod1, Ngp, Kcne4, Cd86, Anxa1, Rgs16, Nfkbiz, Saa2, Tdrd7, Nfkbia, Areg, Alpl, Rhbdf2,
Ifitm5, Pim1, Il34, A130040M12Rik, Lacc1, Egr2, Saa1, Zfand4, Bcl3, LOC432459, Thbs1, Mat1a, Ctps1, A930026I22Rik, Gpr35, Slc26a4, Treml6, Slc25a25, Gk, 2010109K09Rik, Nfkb2, Cd33, Slc7a2, F10, GM20265,
Cd300lf, Csf2, Ch25h, Timp1, Fas, Iigp1, DXErtd242e, Gem, Glipr2, Hsd11b2, Dgat1, Ifna9, D17H6S56E-5, Tlr13, Ralgds, Slc41a2, Slc16a3, Kcne3, Tifa, Tnc, D530037H12Rik, Rcan1, Il1rn, Ccl2, Padi4,
Igsf6, Hif1a, D430013B06RIK, Rnd1, Has1, A630035D09Rik, Slc16a6, BB166591, Mab21l3, Gbp10, Ier3, Sh3pxd2b, 9030607L20Rik, Il23a, Slc2a6, C230066G23Rik, 3830408D07Rik, Camp, Cd80, Mfsd2a, Selp, Ereg, Trem3, Gpr84, C030046G05,
Il17a, C79607, 6430537K16Rik, Nlrp12, Slfn2, Fpr1, 9530053H05Rik, Gpr65, AU014973, Nuak2, LOC100504898, C2cd4b, Ppp1r3b, Pmaip1, Fbxw10, Tgtp1, BC005685, Cxcl5, Slpi, Proz, Gramd1a, Micall2, Gm5879, Map3k8, D5Ertd163e,
Ccl4, Birc3, Egr3, Cd300lb, Sod2, Steap2, Itih4, Ccdc88b, Klra17, Slc6a20a, Rnf122, Sema4c, 9130221J17Rik, D3Ertd34e, Gadd45g, Hk3, Ptges, Coxfa4l3, Zfp46, Rel, Ccl12, P2ry2, Vcam1, Itga7, Lrg1,
Slfn3, Trem1, Pstpip1, Akap12, Csf1, G530011O06Rik, Nipal1, Cxcl9, Lcn2, C230007H23Rik, Nfkbid, Il6, Rhou, Ebi3, Elovl6, Ccl19, Snord89, Arrdc2, Junb, 5830400J07Rik, Cxcl3, Plscr1, Nlrp3, Olr1, Zbtb48,
Stx11, AU023617, Fgf23, Neurl3, Clec5a, LOC624295, Mmp8, Fgg, Pira2, E230013L22Rik, Ca13, Snhg26, Steap1, Mt1, Icam4, Bhlhe40, Casp4, Cd274, Saa3, Ifitm6, Sema7a, Il1b, Mettl21e, Il1a, S100a9,
Zfp36, Serpina3m, Marcksl1, Tnf, Hdc, Adamts1, Il1r2, Csf2rb2, Cxcl10, Tslp, Ccl11, Retnla, Ccdc122, Ifi211, Tgm1, Mirt1, Ctse, Has2, Cd69, Cxcl1, Pirb, Arid5a, Itgb8, A130086G11Rik, Csf3r,
Nfe2l2, Per1, Ccr1, AI607873, Rgs1, Pfkfb3, Arhgap8, Ccl17, Tnip1, Cxcr2, Csf2rb, Orai2, Ppp1r15a, Gfpt2, E030047P09Rik, C80998, Cd83, Myd88, Plxna2, Nfkbie, Fgr, Csrnp1, Serpine1, Sowahc,
Ccl22, Tnfrsf9, Smox, Slfn4, Dusp5, Hcar2, Tnfaip3, Adm, Dennd4a, Mcoln2, Adamts9, Scrg1, Zc3h12a, St3gal1, Fosl2, S100a8, Sphk1, Smim3, Kdm6b, Mmp12, Itgam, Sele, 9530067D14Rik, Wfdc21, Cass4,
Marchf3, Calhm6, Batf, Slc10a6, C2, Pik3r5, 6030422H21Rik, Serpina3g, Rasd1, Rab20, Csf3, C78513, Ccl3, Tnfaip8l1, Snx10, Stfa2l1, Relb, Clec4e, Tlr2, Ccrl2, Asprv1, Ccl9, Lif, Slc15a3,
Pglyrp1, Spry4, Fga, Angptl4, Nfil3, Steap4

Down-regulated or lower (194):
Pfkm 1110002E22Rik Trim63 Efna1 Ephx2 Tmod4 Ldb3 Pck1 Kctd14 Mylpf Crnde Tmem182 Klhdc1 Adh7 Nppa Gpsm2 Lgals7 Xist Dnajb1 Myh7 Zfp658 Lmod2 Gm94 Zfp503 Ankrd63
Nr1d1 Ear1 Krt79 Rhebl1 Ppfibp2 Hspb6 Lmod3 Hspa1a Cmya5 Ppp1r1b Meis1 Retn Myl1 Asb5 Nuak1 Pln Erln Adipoq Ca3 Mt4 Rtn2 Gm19990 9530010C24Rik Thrsp Cox7a1 Gm19439
Smtnl1 Myl3 2900093K20Rik Myh8 Mybpc2 Krt15 Mmp11 Casq2 Pdcd5-ps Tnni2 Prr18 Actn2 Apobec2 Tmem38a Atp2a1 Lyl1 1810019D21Rik Fzd2 Hrc AI464131 Col17a1 C80889 Sptssb Hspb7 Myom2
Krt5 9330151L19Rik LOC100505161 Nrap Ttn Cidec Myh1 Hes6 Rpl3l Fam221a Actn3 Sh3rf2 Dbp Cox8b Grb7 Srl Meox2 Fbxo5 Eno3 Tppp Cdc42ep3 Cidea Calhm2 4930588G05Rik Cyp2e1
Ucp1 Bex2 Dusp14 Mylk3 Xlr3b Cthrc1 H3c3 Krtdap Pygm Tnnt3 Fhl1 Myot Irx5 H2ac25 Nectin4 Serpinb8 Csrp3 Nkx2-1 AA409368 Reno1 Sox11 Ear3 Cfd Exph5 H19
Tpm2 Klhl41 Myh2 Myl2 Cilp H3c14 Vgll3 Irs1 Zfp85 6030442H21Rik Casq1 D430019H16Rik Bnc1 Mup7 Bambi Txlnb Ryr1 Amz1 Zfp760 Foxa2 Tnnt1 Neb Ckm Gata3 6720403M19RIK
Psapl1 Sertad4 Myct1 Ahr Mybpc1 Zfp395 Tcap Tex15 Per3 Ccdc25 Tnnc2 Ankrd37 Etv5 Pgam2 Ltc4s Eef1a2 Rab38 Cyp2a5 BB144871 Mtfp1 Krt4 Prss8 Ctxn3 Ckmt2 Wnt3a
Ccn5 Pla2g15 Itgb1bp2 Pvalb Smpx Hsph1 Fgf18 Rnf186 Prxl2b 2310068C19Rik Ly6d Chac1 Pcdh18 Acta1 Lce3f Myoz2 Krt13 Ankrd23
